Organism: Homo sapiens
Source: CM4AI KOLF21J CRISPRi Gene Perturbation Atlas, Harmonizome

Up-regulated genes (214):
GLYATL2, IER5L, OR56B2, RHCG, CTXND1, NIPSNAP3B, CA9, MTNR1B, ST7L, DDX4, ARL14EPL, TDRD5, RNF17, KCNA6, SEMG1, CPHXL, TRH, OR7C1, SEPHS2, EBF1, ARHGAP20, RXFP4, SYCP2, C9orf152, LY6G6C,
TCP11, SYNE3, GFRA3, SOST, GPR142, BTNL9, LRRC56, RASSF10, SLC22A10, KLK8, SPAG1, RGPD3, BCO1, MS4A15, BLNK, TNFSF10, MSC, IL1R1, PLIN4, CSDE1, MAL, ZC3H12D, RGS13, ABCA13, CYB561,
HCST, INHBC, DLK2, NOTUM, AKR1C8, HAMP, CYLC2, CNBD1, LRRC25, YPEL1, ROBO2, MYL3, ZNF571, NPY2R, C20orf202, CRYGD, NMUR2, COL11A2, PDK4, FLRT3, LDOC1, FAM107A, KDELR2, CIMAP1B, MTMR11,
MRC1, NKX3-2, UNC13C, HPD, NR4A3, SPINT3, SOX5, EIF3CL, IDO2, RAB36, NUP42, OR2A2, PCDHGB3, CHAT, PIGT, MR1, OR10AG1, OR2AG2, PGCKA1, SAMD3, IL12B, SAMD11, TRDN, KCNH4, COXFA4L2,
LY6K, DUSP29, FAM131C, ELAVL4, SLC35G5, LGSN, TMIE, KCNC2, ALDH3B1, LPO, SLC22A16, HCLS1, NIPAL4, PAK2, GDA, SHCBP1L, MCTS1, UBQLNL, CYP3A4, FUT5, PDSS2, MGAM, TMED3, DUSP2, POU2AF1,
C1QTNF1, GATA4, FZD1, MSANTD1, COMP, CLEC14A, ADGB, AGT, LKAAEAR1, TAF9B, PSKH2, GLB1L, COX8C, PEAK3, DRD2, CYS1, HGD, CORO1A, IMPG1, KCNIP1, KLRF1, MS4A4E, OR5B2, KCNE1, GCM2,
SLC22A9, TBC1D28, ANXA9, ST18, OVOL3, KCNK5, SERPIND1, OR5A1, CES4A, CERKL, OR1C1, HBM, MEP1A, TMEM187, JTB, ILDR2, ARID3A, ZNF726, P2RY2, TMEM150B, CCDC166, RASGRP1, INTS8, SLITRK1, ZNF493,
C4orf51, TNFSF9, TBC1D10C, HES3, H3C14, SLC16A3, MAP1LC3C, CDKN2A, CCR3, TMEM176A, LMO3, OSTN, SGCG, TIGD3, POF1B, DRP2, CBLN3, PGBD4, BCAS1, DEFB135, CD27, CDCP2, FRAT1, H3-5, CCL27,
TRADD, RGS8, NDST4, KIF4B, PKP1, BAD, PCDH12, INSYN2B, AKR1B15, BAIAP3, SST, PRELP, H4C15, UNC45B

Silenced gene: IGFLR1
